Organism: Homo sapiens
Source: Enrichr library LINCS L1000 Chem Pert
Set type: genes differentially expressed after treatment with a drug or compound
Resource: https://clue.io/

Up-regulated or higher (130):
AAMDC, ABCC3, ABCC5, ABCG1, ACKR3, AKR1C1, AKR1C3, ALDH2, ALDH3A2, ALDOC, ALOX5AP, AOC1, APMAP, AQP3, ARG2, ARHGAP29, BEX1, BNIP3L, BTG1, CALM1, CAV1, CCDC92, CD55, CEMIP2, CES1,
CITED2, COL11A1, CPM, CPNE3, CSTA, CTH, CTSA, CXCL13, CYP1A1, CYP4B1, DDIT4, ENAH, ERBB2, FLRT3, FN1, GATA3, GCLC, GLRX, GNS, GRN, GSTA1, H1-2, H2AC6, H2BC21, H2BC4,
H2BC5, H3C10, H4C8, HES1, IDH1, IFI27, IFI30, IFI44, IFI6, ISG15, ITGA6, ITGB1, KLHL24, LCN2, LPIN1, LRP4, LYZ, MBNL2, MEAF6, MFAP5, MGST3, MT1X, MXI1, MYO1B, NDRG1,
NEBL, NEK9, NFIL3, NQO1, OGA, OLFM4, PALLD, PAPSS1, PARVA, PBXIP1, PDCD4, PHYH, PIK3R1, PIK3R3, PLAU, PPIC, PPP1R2, PRAF2, PSAP, PSD3, PTCH1, PYCARD, QPCT, QSOX1, RHOB,
RNASE2, RRAS2, SAT1, SCGB1A1, SELENOP, SERINC3, SHC1, SLC2A5, SNX2, SOX4, SPINK2, SQSTM1, SRGN, STOM, STXBP1, TBX3, TIMP1, TPP1, TRIM16, TSKU, TUFT1, TXNIP, TXNRD1, VCL, VNN1,
WASHC4, WLS, YPEL5, YWHAB, ZBTB35

Down-regulated or lower (124):
- MAFF (MAF bZIP transcription factor F)
- STRA13
- DLK1 (delta like non-canonical Notch ligand 1)
- CTSD (cathepsin D)
- SPDEF (SAM pointed domain containing ETS transcription factor)
- CENPU (centromere protein U)
- MAPKAPK5 (MAPK activated protein kinase 5)
- ADCY1 (adenylate cyclase 1)
- TMEM109 (transmembrane protein 109)
- SCGB2A2 (secretoglobin family 2A member 2)
- RAD51C (RAD51 paralog C)
- RCAN1 (regulator of calcineurin 1)
- PRSS23 (serine protease 23)
- PYCR1 (pyrroline-5-carboxylate reductase 1)
- ATP2A2 (ATPase sarcoplasmic/endoplasmic reticulum Ca2+ transporting 2)
- KIF14 (kinesin family member 14)
- TRIP13 (thyroid hormone receptor interactor 13)
- CAPN1 (calpain 1)
- AGR2 (anterior gradient 2, protein disulphide isomerase family member)
- COL6A2 (collagen type VI alpha 2 chain)
- TMSB15B (thymosin beta 15B)
- ASPM (assembly factor for spindle microtubules)
- CHRDL1 (chordin like 1)
- PADI2 (peptidyl arginine deiminase 2)
- RFC3 (replication factor C subunit 3)
- FABP5 (fatty acid binding protein 5)
- FEN1 (flap structure-specific endonuclease 1)
- RFC5 (replication factor C subunit 5)
- CXCL12 (C-X-C motif chemokine ligand 12)
- CCNA2 (cyclin A2)
- SMAGP (small cell adhesion glycoprotein)
- SPRY2 (sprouty RTK signaling antagonist 2)
- CALB1 (calbindin 1)
- ESRP1 (epithelial splicing regulatory protein 1)
- CHIC2 (cysteine rich hydrophobic domain 2)
- IER3 (immediate early response 3)
- PCNA (proliferating cell nuclear antigen)
- SERPINA1 (serpin family A member 1)
- SPC25 (SPC25 component of NDC80 kinetochore complex)
- CDC20 (cell division cycle 20)
- ADH1B (alcohol dehydrogenase 1B (class I), beta polypeptide)
- FABP7 (fatty acid binding protein 7)
- SPARCL1 (SPARC like 1)
- PLK1 (polo like kinase 1)
- APOBEC3B (apolipoprotein B mRNA editing enzyme catalytic subunit 3B)
- COBL (cordon-bleu WH2 repeat protein)
- DTL (denticleless E3 ubiquitin protein ligase adapter)
- HSPA8 (heat shock protein family A (Hsp70) member 8)
- POSTN (periostin)
- MUC1 (mucin 1, cell surface associated)
- NEK2 (NIMA related kinase 2)
- TMPRSS11E (transmembrane serine protease 11E)
- UBE2C (ubiquitin conjugating enzyme E2 C)
- CENPN (centromere protein N)
- FHL2 (four and a half LIM domains 2)
- SPON1 (spondin 1)
- PDLIM4 (PDZ and LIM domain 4)
- ICAM3 (intercellular adhesion molecule 3)
- GINS2 (GINS complex subunit 2)
- NES (nestin)
- KIF15 (kinesin family member 15)
- CRELD2 (CRELD disulfide isomerase 2)
- GALNT12 (polypeptide N-acetylgalactosaminyltransferase 12)
- MREG (melanoregulin)
- TMT1A (thiol methyltransferase 1A)
- TNFAIP6 (TNF alpha induced protein 6)
- TSPAN8 (tetraspanin 8)
- RFC2 (replication factor C subunit 2)
- PLXNB2 (plexin B2)
- FANCI (FA complementation group I)
- GYPC (glycophorin C (Gerbich blood group))
- PLAT (plasminogen activator, tissue type)
- SNRPA1 (small nuclear ribonucleoprotein polypeptide A')
- LIG1 (DNA ligase 1)
- PARP2 (poly(ADP-ribose) polymerase 2)
- TOP2A (DNA topoisomerase II alpha)
- CHEK2 (checkpoint kinase 2)
- EREG (epiregulin)
- TFPI2 (tissue factor pathway inhibitor 2)
- SCGB2A1 (secretoglobin family 2A member 1)
- PXMP2 (peroxisomal membrane protein 2)
- NR1H2 (nuclear receptor subfamily 1 group H member 2)
- PTPRN2 (protein tyrosine phosphatase receptor type N2)
- ST14 (ST14 transmembrane serine protease matriptase)
- BIRC5 (baculoviral IAP repeat containing 5)
- TFF3 (trefoil factor 3)
- MYBL2 (MYB proto-oncogene like 2)
- BMP7 (bone morphogenetic protein 7)
- MYB (MYB proto-oncogene, transcription factor)
- SFRP1 (secreted frizzled related protein 1)
- RFC4 (replication factor C subunit 4)
- DBF4 (DBF4-CDC7 kinase regulatory subunit)
- TPBG (trophoblast glycoprotein)
- S100A7 (S100 calcium binding protein A7)
- PODXL (podocalyxin like)
- FMOD (fibromodulin)
- DLGAP5 (DLG associated protein 5)
- PDLIM1 (PDZ and LIM domain 1)
- TNC (tenascin C)
- LMNB1 (lamin B1)
- GGH (gamma-glutamyl hydrolase)
- MLPH (melanophilin)
- ANK3 (ankyrin 3)
- COL1A2 (collagen type I alpha 2 chain)
- NRGN (neurogranin)
- NMU (neuromedin U)
- CDT1 (chromatin licensing and DNA replication factor 1)
- SUV39H1 (SUV39H1 histone lysine methyltransferase)
- ELOVL2 (ELOVL fatty acid elongase 2)
- TMPO (thymopoietin)
- GUCY1B1 (guanylate cyclase 1 soluble subunit beta 1)
- MCM5 (minichromosome maintenance complex component 5)
- PCLAF (PCNA clamp associated factor)
- SKP2 (S-phase kinase associated protein 2)
- SLC27A2 (solute carrier family 27 member 2)
- MUC16 (mucin 16, cell surface associated)
- PTN (pleiotrophin)
- NUP50 (nucleoporin 50)
- TLCD3A (TLC domain containing 3A)
- POLE2 (DNA polymerase epsilon 2, accessory subunit)
- CDK1 (cyclin dependent kinase 1)
- JADE2 (jade family PHD finger 2)
- PLEKHJ1 (pleckstrin homology domain containing J1)
- CDC6 (cell division cycle 6)

Gene set: LJP009 MCF7 24H-XMD-892-10
